Organism: Homo sapiens
Source: Enrichr library LINCS L1000 Chem Pert
Set type: genes differentially expressed after treatment with a drug or compound
Resource: https://clue.io/

Up-regulated or higher (64):
ADAM10, ADH5, AMOT, ANK1, APOE, ARHGAP28, ASRGL1, ATG13, ATP2A3, BATF, BMP2K, BTF3P11, C2CD5, C5, CA12, CBFA2T2, CBLL1, CCDC91, CCL25, CD40, CDH3, CLCN7, CLEC7A, CLPX, CLTA,
CNOT3, CNOT8, COL1A1, CRISP1, CYP2J2, DCAF10, DRD2, DSG2, DYNC2LI1, EIF5A, EP400, EZH1, GRID2, HCG4B, HDGFL3, HGD, HSP90B1, HSPH1, IGFBP1, IGHM, ITPR1, JUN, MAIP1, MELK, MNAT1,
NALF2, NAXD, NFIB, PHGDH, PLXDC1, PTK2B, RFPL2, RNASEH2A, SIKE1, SLC22A1, SMC1A, SNCA, TRIM13, VAV3

Down-regulated or lower (7):
- PTPN21 (protein tyrosine phosphatase non-receptor type 21)
- FKBP1A (FKBP prolyl isomerase 1A)
- ATP5MJ (ATP synthase membrane subunit j)
- MTCL1 (microtubule crosslinking factor 1)
- AURKA (aurora kinase A)
- NOS3 (nitric oxide synthase 3)
- ATP2A3 (ATPase sarcoplasmic/endoplasmic reticulum Ca2+ transporting 3)

Gene set: CPC006 HT29 6H-niguldipine hydrochloride-10.0
